Organism: Homo sapiens
Source: Harmonizome dataset LINCS L1000 CMAP CRISPR Knockout Consensus Signatures
Set type: gene perturbation
Association: gene-gene associations by differential expression of gene A following perturbation of gene B
Measurement: gene expression by L1000 assay

Increased expression (250):
FABP4, SCGB2A2, MAP7, HSPA1A, AKR1C2, LIMCH1, CXADR, MTUS1, AKR1C1, ADM, AQP3, DDX21, SCGB1D2, PPARG, TOX3, LGALS3BP, PNN, POLG2, MCM2, MBD1, PIEZO2, KRT7, DSP, NEAT1, IRS2,
KLF6, TENT5A, CRK, ITGA6, DNAJA3, ADGRG2, FNDC3B, SGK1, HSPB8, DNAJA1, IFI44L, L1CAM, RBM6, EPB41L3, CYB5A, ZBTB35, DKK1, PLCB4, HLA-B, PIP, KRT17, TBC1D8, HSPA6, IKBKE, HK2,
GUSBP3, GPRC5A, MAN2A1, AKR1C3, ASAP1, RET, SLC38A1, MGLL, PON3, EIF6, MKNK2, LRRFIP1, SLC7A11, TUFT1, NFKBIA, RPL10, EGR1, SOWAHC, NPIPA1, MYO1B, S100A7, RBMS1, NPR3, TGFBR2, PXDN,
ATP9A, ZNF281, INSM1, STX3, FNBP4, NVL, EDNRB, OXTR, STAT1, EIF4G1, HLA-F, HLA-C, ZFAND5, PKD1P1, RBM5, CEACAM6, OGT, MFAP5, ABCG1, TIMP3, MBD2, CDA, C3, OAS3, CLTB,
RSRC2, TAP1, GNAS, GPR87, RGS13, RBPMS, HSP90AB1, USP7, DHRS2, AKR1B10, INHBB, TRIM16, ABLIM1, ADH1B, TCP1, RFTN1, KLF4, PSG5, RHOBTB3, UBE2G2, HSP90AA1, PPL, MVP, BAG1, SIK1,
PLAAT3, KPNB1, CCNA2, MIR22HG, CEACAM1, TACSTD2, KRT18, ZKSCAN1, TGFBR3, NFATC3, CCT5, KTN1, CLEC2B, CX3CR1, TRIB3, UBXN7, ADIPOR2, ACAA1, PTK2, JAK1, NNT, ACTN4, COPA, GAREM1, BICD2,
ZMYND8, SLCO3A1, LRP4, GAB2, MED1, MCL1, ST3GAL1, MAFG, GABRE, HACD3, ZNF160, AHSA1, EFHD1, HSPA5, AMOTL2, EPB41L4B, HSD17B2, CHGB, SETD5, NAV2, FBXW12, FN1, BRD2, HPS5, STX16,
ZNF536, SLC27A2, CDKN1A, EIF5B, PCSK6, AOPEP, RGS16, RIN2, ZBED2, IFRD2, AVIL, SRSF1, FHL1, MYLIP, USP34, SCAF11, VCL, CALCA, CXCL10, ZNF395, HEATR1, FHL2, CPS1, OLFML2A, TFRC,
CGA, PDZK1, TSC22D2, RBPJ, TAF1D, SERPINB5, TCTA, ZNF638, LRRC1, PLEKHA1, GTF2H2B, MYOF, SF3B1, RGS5, ISG15, SOS1, LCP1, PLA2G4C, TCIM, THOC2, NXF1, BEX3, SH3BP4, TXN, COL15A1,
SEPTIN10, TARS1, NUCLEOLIN, INSR, STX4, GTF2H3, C4BPB, CAV1, GOLGA8A, CUX1, SLC39A6, IER2, C1orf56, DTX4, ASPA, ATF3, ARID5B, PHIP, WBP4, ACADVL, ZNF83, SIGMAR1, IFI27, ARNT2, RBM39

Decreased expression (249):
OLFM4 LCN2 COL6A2 MDK MT1E JCHAIN MT1F LTF CDH3 RARRES1 PDLIM4 NIPSNAP2 TSPYL5 MMP9 CHI3L1 MLF1 SLC25A14 ARID4A C1orf54 REG1A PROM1 PENK DCXR MT1M TMEM106B
ANPEP CYP1B1 LSM5 MT1G RNASE1 STEAP1 DIRAS3 GNG7 GLOD4 DLK1 SLC4A4 MT1X AOC1 AKR7A2 TSNAX APOBEC3G NBL1 SNCA SEC23A ZBTB18 REG1B CYBA CETN2 GLUD1 H1-0
EMILIN1 RNF144A EPHX1 LXN GPM6B CDC20 SLC39A4 LYZ PLBD1 GUCY1B1 IDH2 PRKAR2B SPON1 CLEC11A TENT5C SCG5 FGFR3 COMMD8 TNNT1 ICAM2 POLE2 ACP5 NDUFA5 MT1HL1 DDX11
RAMP1 PPP2R3C RPS5 TRAPPC2L COL6A1 CST3 NDN TMEM38B EFHC2 SMTN MRTFB GALNT1 INSIG1 TIMM9 PLTP LST1 MAD2L1 CRYM CAPZA2 RNASE6 FAM3C GYG1 H1-10 MT1H NPY
TMEM106C ENPP4 ACP3 G3BP2 FRZB CTSH LACTB2 TPSAB1 FKBP1B CHST2 UGCG SUB1 LEPR ACAT2 CFI LRRC17 PDGFC NPTX2 RPA3 AZF1 DPEP1 SUCLG2 COPS4 PPP3CB AMD1
PCSK1N GNPTAB TM9SF3 SAMSN1 EXOSC4 ANXA6 DCK NEK2 PDLIM3 CDC45 LAGE3 REG3A ORC4 FECH TMEM231 CRYL1 OSBPL8 SMARCD3 ARL4A ORC5 SELL ENC1 TMT1A DBF4 FAM117A
PLK1 SLC7A8 NES COX7A1 HMMR NUDT11 SNX10 PLA2G2A CCNB2 KLF10 ALOX5 CTSK MOK VCAN MDFIC PDGFRA GPN1 HBD PEG3 PRDX4 PCCA ASRGL1 DEFA6 MAGED1 COCH
TMEM158 CBX3 KDELR3 NPC2 ZFP36L2 ANKRD46 TADA2A RLIG1 CPVL GMPR CEP15 WFDC2 GRAMD1C MSMO1 MCM6 ALAS2 TAX1BP3 KYAT3 WNT5B EFNB2 CSRP3 AURKA AKR7A3 SLC35A3 NSL1
ELK3 WTAP PLGRKT SFRP1 PHYH PCP4 EMP3 KAT2B FAM171A1 FOXJ1 LGALS1 HEPH PBLD TSPAN4 CLEC10A DEPTOR KLRB1 ISYNA1 DLGAP5 GPRC5B ATP2B1 NME5 COL9A2 VCAM1 CALB1
THY1 PLN TUBA1A SRPK2 PDZRN3 EREG MPP1 ZDHHC4 PPA2 ANO10 PON2 PLEKHF2 STK26 ERLIN2 COA3 TARP MRPL12 GPR183 TECR LSM2 ARMCX1 DCN CDC42 BRCA1

Gene set: SEMA3D
semaphorin 3D (NCBI Entrez Gene Database, 223117)
Link: https://ncbi.nlm.nih.gov/gene/223117
